Gene list: SRP14-AS1-ASO_G0248508_04-DEGs
Species: Homo sapiens
Database: Enrichr library FANTOM6 lncRNA KD DEGs
Set type: genes differentially expressed after knockdown, knockout, mutation or overexpression of the named gene
Resource: https://fantom.gsc.riken.jp/6/

Up-regulated or higher (109):
- TMEM102 (transmembrane protein 102)
- MARCHF8 (membrane associated ring-CH-type finger 8)
- AQP1 (aquaporin 1 (Colton blood group))
- RIN2 (Ras and Rab interactor 2)
- RASL12 (RAS like family 12)
- INMT-MINDY4 (INMT-MINDY4 readthrough (NMD candidate))
- LIPG (lipase G, endothelial type)
- CSRNP3 (cysteine and serine rich nuclear protein 3)
- HDAC10 (histone deacetylase 10)
- GAS1 (growth arrest specific 1)
- QPRT (quinolinate phosphoribosyltransferase)
- SLC4A11 (solute carrier family 4 member 11)
- TYMP (thymidine phosphorylase)
- C1QTNF1 (C1q and TNF related 1)
- HECTD3 (HECT domain E3 ubiquitin protein ligase 3)
- OSR2 (odd-skipped related transciption factor 2)
- GAS7 (growth arrest specific 7)
- PRDM1 (PR/SET domain 1)
- ZDHHC2 (zDHHC palmitoyltransferase 2)
- DORIP1 (dopamine receptor interacting protein 1)
- BORCS6 (BLOC-1 related complex subunit 6)
- PIP4K2C (phosphatidylinositol-5-phosphate 4-kinase type 2 gamma)
- PGF (placental growth factor)
- INMT (indolethylamine N-methyltransferase)
- MYO1D (myosin ID)
- PRKX (protein kinase cAMP-dependent X-linked catalytic subunit)
- PRR5 (proline rich 5)
- SHROOM3 (shroom family member 3)
- FAM50B (family with sequence similarity 50 member B)
- NKAPL (NFKB activating protein like)
- CAVIN2 (caveolae associated protein 2)
- ZMAT3 (zinc finger matrin-type 3)
- GSN (gelsolin)
- PNRC1 (proline rich nuclear receptor coactivator 1)
- ISM1 (isthmin 1)
- TPPP3 (tubulin polymerization promoting protein family member 3)
- PYCARD (PYD and CARD domain containing)
- JUP (junction plakoglobin)
- COL8A2 (collagen type VIII alpha 2 chain)
- ARHGAP8 (Rho GTPase activating protein 8)
- PAPPA (pappalysin 1)
- TRPA1 (transient receptor potential cation channel subfamily A member 1)
- PRR5-ARHGAP8 (PRR5-ARHGAP8 readthrough)
- ATOH8 (atonal bHLH transcription factor 8)
- AP1G2 (adaptor related protein complex 1 subunit gamma 2)
- BBC3 (BCL2 binding component 3)
- PAG1 (phosphoprotein membrane anchor with glycosphingolipid microdomains 1)
- SCARF2 (scavenger receptor class F member 2)
- STING1 (stimulator of interferon response cGAMP interactor 1)
- COQ8A (coenzyme Q8A)
- SMAD7 (SMAD family member 7)
- PLXNB2 (plexin B2)
- F10 (coagulation factor X)
- CARD9 (caspase recruitment domain family member 9)
- EFNB1 (ephrin B1)
- STMN2 (stathmin 2)
- ACKR4 (atypical chemokine receptor 4)
- TMEM204 (transmembrane protein 204)
- FES (FES proto-oncogene, tyrosine kinase)
- PIP5KL1 (phosphatidylinositol-4-phosphate 5-kinase like 1)
- DYRK1B (dual specificity tyrosine phosphorylation regulated kinase 1B)
- MAPK13 (mitogen-activated protein kinase 13)
- ACVRL1 (activin A receptor like type 1)
- RAB20 (RAB20, member RAS oncogene family)
- SACK1H (scaffolding CK1 anchoring protein H)
- ALDOC (aldolase, fructose-bisphosphate C)
- CCN4 (cellular communication network factor 4)
- KCTD12 (potassium channel tetramerization domain containing 12)
- SLC5A3 (solute carrier family 5 member 3)
- NYNRIN (NYN domain and retroviral integrase containing)
- SERTAD4 (SERTA domain containing 4)
- CLDN23 (claudin 23)
- ABAT (4-aminobutyrate aminotransferase)
- PMEPA1 (prostate transmembrane protein, androgen induced 1)
- YPEL2 (yippee like 2)
- STAT5A (signal transducer and activator of transcription 5A)
- ACADS (acyl-CoA dehydrogenase short chain)
- SPR (sepiapterin reductase)
- PLCD1 (phospholipase C delta 1)
- APOL3 (apolipoprotein L3)
- MRPS6 (mitochondrial ribosomal protein S6)
- HOXA13 (homeobox A13)
- OLFM2 (olfactomedin 2)
- CYP26B1 (cytochrome P450 family 26 subfamily B member 1)
- FGF11 (fibroblast growth factor 11)
- MAF (MAF bZIP transcription factor)
- PLCD3 (phospholipase C delta 3)
- BTN3A2 (butyrophilin subfamily 3 member A2)
- STAP2 (signal transducing adaptor family member 2)
- ACSS2 (acyl-CoA synthetase short chain family member 2)
- CHRNB1 (cholinergic receptor nicotinic beta 1 subunit)
- NAPRT (nicotinate phosphoribosyltransferase)
- DPT (dermatopontin)
- LOXL4 (lysyl oxidase like 4)
- SEMA6C (semaphorin 6C)
- COMTD1 (catechol-O-methyltransferase domain containing 1)
- CCNDBP1 (cyclin D1 binding protein 1)
- FDXR (ferredoxin reductase)
- GJD3 (gap junction protein delta 3)
- ATP13A2 (ATPase cation transporting 13A2)
- TLCD2 (TLC domain containing 2)
- DUSP6 (dual specificity phosphatase 6)
- TIGAR (TP53 induced glycolysis regulatory phosphatase)
- PTBP2 (polypyrimidine tract binding protein 2)
- RFTN2 (raftlin family member 2)
- MMP15 (matrix metallopeptidase 15)
- CRIP2 (cysteine rich protein 2)
- TENT5C (terminal nucleotidyltransferase 5C)
- ISLR (immunoglobulin superfamily containing leucine rich repeat)

Down-regulated or lower (236):
AAK1, ABLIM3, ACBD7, ACTR10, ACYP1, ADGRL4, ANKRD13A, ANLN, APOO, APOOL, ATG4C, ATL2, ATP2A1-AS1, ATP6V1E1, ATP8B3, ATPAF1, ATPSCKMT, AURKA, AURKB, B3GLCT, BLTP1, BMPER, BOD1L1, BORA, C2orf76,
CAMK4, CARD8, CCAR1, CCNB1, CCNE2, CCNF, CDC7, CDCA2, CDCA8, CDH11, CDK1, CDK15, CDKN2B-AS1, CDKN2C, CDKN2D, CDKN3, CENPF, CENPK, CENPN, CENPW, CEP152, CEP295, CEP85, CIT, CKAP2L,
CKS2, COA6-AS1, CPA4, CRYZL1, CXCL8, CYCS, DDR2, DENND5B, DEPDC1B, DIS3L2, DLEU2, DLGAP5, DNA2, DNMT3B, DPP8, DZIP3, EEFSEC, ENOX2, ERBIN, ERCC6L, EVI5, EWSR1, EYA3, EZH2, EZR,
FAM89A, FAR2, FBXO43, FBXO5, FCRLA, FOXP4, FSIP2-AS2, GABBR1, GALNT11, GFPT2, GIHCG, GLYR1, GNG12, GPR39, HERC4, HJURP, HMGB3, HMGB3P6, HOXC-AS3, IFT25, IPO8, ITFG1, ITGB5, JKAMP, JPX,
KIAA0586, KIF20A, KIF20B, KIF2C, LAMA3, LARP7, LCORL, LIN52, LINC00339, LINC00517, LOC124904154, LPXN, MAP2K5, MAP3K13, MAVS, MCU, MEIS2, MEMO1, MHENCR, MID1, MIR138-1, MIR99AHG, MKI67, MRNIP, MRTFB,
MSH3, MTF1, MTRFR, MXD3, MYB, MYBL2, MYL12A, MYPN, NCAM1, NCK1, NDC80, NEDD4, NEIL2, NEURL1B, NID1, NIFK, NT5DC3, NTNG1, NUF2, NUP42, NUSAP1, ODAD2, OXCT1, PABIR2, PABIR3,
PABPC1, PBK, PCDHGA3, PCDHGB7, PCID2, PIEZO2, PIMREG, PITPNB, PNISR, POLD1, PPP3CA, PRC1, PRR11, PSG4, R3HDM1, RAB8A, RABGAP1L, RAD51AP1, RBM17, RING1, RNFT2, RSU1, RTTN, SAMD4A, SAPCD2,
SAT1, SBNO1-AS1, SCD5, SEC63, SFMBT1, SH3GLB1, SHMT1, SLC20A1, SLC25A17, SLC25A35, SLC66A3, SLC7A1, SLX4IP, SPA17, SPAG5, SPC24, SPDL1, SRP14-DT, SRP19, SRRM1, ST6GALNAC5, ST7-OT3, ST7-OT4, STAG3L1, STMN1,
STXBP3, SUGP1, SUGP2, SYNE3, TAF1, TBC1D15, TBC1D19, TBX2-AS1, TFRC, TIMM21, TMPO-AS1, TNFAIP6, TOP2A, TOX2, TPMT, TRIO, TRIOBP, TSSC2, TUBA1C, TULP4, UBAC2, UBASH3B, UBE2S, UBE2T, USP40,
VEPH1, VPS13D, XRCC2, XRCC3, ZMYM1, ZNF271P, ZNF362, ZNF724, ZNF730, ZNFX1, ZNRF1
